Organism: Homo sapiens
Source: CM4AI KOLF21J CRISPRi Gene Perturbation Atlas, Harmonizome

Up-regulated genes (242):
ADIPOQ, ADRB3, AKR1D1, AKR7A3, ALPK3, ANKRD18B, ANKRD30B, ANKRD62, ANO4, ANXA2R, AOC1, AP4E1, APOBEC1, ARMCX5-GPRASP2, ARMS2, ARPC3, ARRDC3, ASB17, ATP13A4, AVPR1A, B3GNT3, BBS1, BFSP2, BHLHA9, BPIFB3,
BTNL9, C20orf202, C7orf57, C9, C9orf50, CCDC38, CCDC80, CCR3, CD6, CD8A, CDK20, CELA3B, CELF3, CERK, CFAP276, CHAD, CHD8, CHRNA7, CLCA4, CLNK, CLUL1, CPA2, CRIPTO3, CRX, CSNK2A3,
CSRP3, CST7, CTU2, CYP2E1, DAO, DEFB109B, DES, DIDO1, DRC11L, DRD2, DSG3, ECE2, ECM1, EDN3, EIF2AK1, ESPNL, FAM151A, FAM180B, FGF2, FGF20, GAGE10, GARIN6, GGT6, GINS1, GOLGA6B,
GOLGA8M, GP5, GPR153, GPR52, GPR55, GPX5, GRIA2, GSDMC, GTF2F1, H1-8, H2AC12, H2AC19, HHATL, HMGXB3, HUS1B, HYAL3, IHO1, IL21R, INSM2, INTS14, IQCF3, IRX1, ISL2, ISLR, ITGB6,
JAGN1, KAZALD1, KCNA2, KCNA3, KCNG4, KCNH3, KCNN4, KLHDC3, KLHDC9, KMO, KRT17, KRTAP2-1, LAMP3, LCN12, LDB3, LENEP, LGALS12, LIPJ, LRRIQ4, LURAP1, LYL1, LYSMD3, MAPK11, MDFIC2, MEPCE,
MGAM2, MISP, MLC1, MLX, MRLN, MS4A4E, MS4A6E, MTMR11, MTMR12, MUSTN1, MYL5, MYZAP, NCOA3, NEFH, NHLH1, NIPSNAP3B, NLRP1, NPBWR1, NRSN2, NT5C, NT5C1B, NUGGC, NXPH4, ODAD1, ODAPH,
OR14A2, OR1M1, OR2T8, OR4D2, OR51B5, OR6C6, OR6J1, OSGIN1, OTOP2, PAQR7, PASD1, PAX9, PCDHGA12, PDZD4, PLIN1, PNMA8B, PRR20G, PRRG2, PSKH2, PTCD2, PTH2, PTPRQ, PXT1, R3HDML, RAC1,
RASSF7, RBM20, RMP64, ROPN1B, RPS17, S100Z, SART1, SCRG1, SERPINA5, SERTM2, SETDB1, SFTA2, SGPP2, SH2D6, SIGLEC15, SLAMF1, SLC10A5, SLC12A3, SLC15A3, SLC22A16, SLC26A9, SLC38A8, SLC6A7, SLX1B, SMCO1,
SMIM38, SOX30, SPATA46, SPINK14, SPMAP1, SPMIP9, SPO11, STX11, SUMF1, SYCE3, SYPL2, TACR2, TBC1D14, TCP11, TEKT5, TENT5D, TGM7, THTPA, TLE7, TMEM120B, TMEM204, TMEM88, TOX, TPCN2, TRAPPC11,
TRMT1L, TRPV3, TRPV5, TSC22D3, TSPAN19, TSPAN32, TXNDC5, TYR, UBE2L5, UNC45B, VCX2, WFDC10A, WIPF3, XCL1, ZBTB2, ZCCHC8, ZNF596

Silenced gene: BCDIN3D
